Gene list: CPC014 MCF7 6H-BRD-U32365159-10.0
Species: Homo sapiens
Database: Enrichr library LINCS L1000 Chem Pert
Set type: genes differentially expressed after treatment with a drug or compound
Resource: https://clue.io/

Up-regulated or higher (22):
- NPEPL1 (aminopeptidase like 1)
- RREB1 (ras responsive element binding protein 1)
- PTK2B (protein tyrosine kinase 2 beta)
- RPA1 (replication protein A1)
- TLCD3A (TLC domain containing 3A)
- PPIB (peptidylprolyl isomerase B)
- USP14 (ubiquitin specific peptidase 14)
- CEP170 (centrosomal protein 170)
- CEP57 (centrosomal protein 57)
- MELK (maternal embryonic leucine zipper kinase)
- ADH5 (alcohol dehydrogenase 5 (class III), chi polypeptide)
- CEP76 (centrosomal protein 76)
- ERGIC3 (ERGIC and golgi 3)
- REEP4 (receptor accessory protein 4)
- CPD (carboxypeptidase D)
- XRCC4 (X-ray repair cross complementing 4)
- PSMB10 (proteasome 20S subunit beta 10)
- KRT4 (keratin 4)
- PKLR (pyruvate kinase L/R)
- HSPH1 (heat shock protein family H (Hsp110) member 1)
- GNAS (GNAS complex locus)
- KCND3 (potassium voltage-gated channel subfamily D member 3)

Down-regulated or lower (13):
- AFM (afamin)
- ANO10 (anoctamin 10)
- CDK10 (cyclin dependent kinase 10)
- CLN3 (CLN3 lysosomal/endosomal transmembrane protein, battenin)
- CNOT7 (CCR4-NOT transcription complex subunit 7)
- EIF4EBP1 (eukaryotic translation initiation factor 4E binding protein 1)
- IPPK (inositol-pentakisphosphate 2-kinase)
- KLHL27 (kelch like family member 27)
- LRRC15 (leucine rich repeat containing 15)
- PIN1P1 (peptidylprolyl cis/trans isomerase, NIMA-interacting 1 pseudogene 1)
- PLA2G2E (phospholipase A2 group IIE)
- PLK1 (polo like kinase 1)
- SRCAP (Snf2 related CREBBP activator protein)
